Organism: Homo sapiens
Source: Enrichr library Sciplex Drug Perturbation Signatures 2025
Set type: genes differentially expressed after treatment with a drug or compound
Resource: https://jaspar.elixir.no/

Up-regulated or higher (496):
AAK1, ABCC2, ABCC5, ABTB3, ACACA, ACIN1, ACTG1, ACTN1, ACTN4, ACTR2, ADAM9, AGR2, AHCY, AHNAK2, AKAP6, AKR1A1, AKR1B10, AKR1C1, ALDH1A1, ALDH3A1, ALDH7A1, ALG8, ANKLE2, ANKRD16, ANKS1B,
ANKS3, ANP32B, ANXA1, AOPEP, AP1M2, AP4E1, APLP2, APPBP2, ARF3, ARHGAP11B, ARHGEF39, ARID1A, ARL4C, ARSL, ASAP1, ASAP2, ASCC3, ASPH, ATAD5, ATG7, ATP1B1, ATP2B1, ATP5PB, ATP6AP1, ATRX,
ATXN2L, ATXN7L1, B4GALT5, B9D1, BASP1, BAZ2A, BCAS3, BMP1, BMPR2, BRCA1, BRI3BP, BRIP1, CALR, CALU, CAND1, CAPN1, CAPNS1, CASK, CCDC14, CCND3, CCT6A, CDC42BPB, CDH4, CDK6, CEACAM6,
CELSR1, CEP126, CEP128, CHAF1A, CHCHD3, CHD1, CHD4, CHD6, CHD8, CKAP5, CLASP1, CLASRP, CLIP2, CLN6, CLPTM1, CLTC, CMIP, CMSS1, CNNM1, COA1, COL4A3, COL4A5, COPA, COX15, COX4I1,
COX8A, CPSF3, CREB1, CSE1L, CSNK1G1, CUEDC1, CUX1, CWC27, CYB561, CYP20A1, DBNL, DCAF5, DCBLD2, DCP2, DDAH1, DDX46, DENND5B, DHDDS, DHX15, DIAPH1, DIAPH2, DIP2A, DNAJB14, DNAJC11, DNAJC22,
DNM1, DNMT1, DOCK10, DPEP2, DSPP, DYNC1H1, EDN1, EHD2, EIF2S3, EIF4A1, EMP2, ENO1, EPAS1, EPRS1, ERC2, ESF1, EXOC6B, EXOSC1, EZH1, FADS2, FAF1, FANCA, FANCI, FAU, FBXL17,
FBXO17, FBXW11, FKBP3, FLNA, FLNB, FTL, GALNT10, GAPDH, GATA3, GATAD2B, GFPT1, GIGYF2, GNG12, GNPDA1, GOLGA3, GOLIM4, GPATCH8, GPHN, GPR137, GPR39, GRAMD1B, GRB2, GRK5, GSTCD, GTF3C1,
GYS1, HDLBP, HEATR1, HIF1A, HLTF, HMGA1, HNRNPU, HPGD, HSD17B4, HSP90AA1, HSP90B1, HSPBP1, HSPG2, IDH3G, IER3, IFFO2, IGF1R, IGSF11, ILF3, IPO11, IRAK1, ITGA2, ITGB3BP, JAZF1, KAT6A,
KATNBL1, KDELR1, KDM4C, KHSRP, KIAA0586, KIF13A, KIF14, KIF18B, KIF2A, KIF3C, KIF5B, KLHL28, KPNA1, KPNB1, KRT18, KRT19, KRT8, KRT81, KSR1, KYAT1, LAMP2, LAPTM4B, LARP1, LAS1L, LCOR,
LDAH, LDLR, LIN52, LMNA, LNPEP, LPP, LRCH3, LRP5, LRP8, LRRC58, LSM14A, MADD, MAML3, MAN1A2, MAP4K3, MAP7, MAP7D1, MASTL, MAZ, MBNL1, MBOAT7, MCM6, MED13L, MELK, MGLL,
MGST1, MIB1, MINK1, MIS18BP1, MKI67, MON2, MORC4, MRTFA, MTA3, MTFMT, MTREX, MUSK, MYCBP2, MYL6, MYLK, MYO19, MYO9A, MYPOP, NACA, NAMPT, NAP1L1, NAP1L4, NDC1, NDUFA8, NDUFAB1,
NDUFS1, NEB, NEDD4, NEK2, NF1, NHERF1, NMRAL1, NMT1, NOL9, NOLC1, NPEPPS, NPRL3, NRCAM, NRDC, NRP2, NSA2, NT5C2, NTS, NUAK1, NUP153, OPN3, ORAI2, P4HB, PABPC1, PACS1,
PAFAH1B1, PAK4, PARD3, PARP4, PARP6, PCSK5, PCSK7, PDLIM5, PEAK1, PEDS1, PEPD, PFN1, PGM1, PHC2, PHF14, PHF6, PHTF2, PIK3C2A, PITPNC1, PKM, PLCH1, PLEC, PLP2, PLPP1, PLXNB2,
PMEPA1, POLK, PON3, PPA1, PPP1R12A, PRAG1, PRC1, PRG2, PRKDC, PRNP, PRPF40A, PRPF6, PRSS3, PTBP1, PTGES2, PTGES3, PTGR1, PTK2, PTMS, PTPRJ, PUM2, PUS7, PYGB, QKI, R3HDM1,
RAB2A, RAB6A, RABL6, RAD21, RAD51B, RAI1, RAI14, RBM14-RBM4, RBM17, REXO2, RHOC, RNASE12, RNASEH1, RNASEK, RNF215, RNPS1, RPL37, RPL38, RPL6, RPL7L1, RPLP1, RPLP2, RPS27, RPS3, RPS4X,
RPS6KB1, RRBP1, RSF1, S100A10, S100A6, SANBR, SAP30BP, SAPCD2, SCARB1, SCD, SCFD1, SCRN1, SDHB, SEMA3C, SEPTIN9, SERPINE2, SIGMAR1, SIK3, SIPA1L3, SKA2, SLC25A5, SLC2A3, SLC39A6, SLC3A2, SLF2,
SMC4, SMG5, SMYD3, SMYD4, SND1, SNF8, SNX19, SNX9, SPTAN1, SREBF1, SRPK2, SRRM1, SSRP1, STARD3, STAT1, SUCLG2, SUPT6H, SYCP2, SYNE2, TACC1, TAF1, TARBP1, TBC1D14, TBC1D5, TBCA,
TCF7L2, TEAD1, TEAD4, TENM3, TGOLN2, THUMPD3, TIAL1, TIMELESS, TK1, TKT, TM4SF4, TMEM41B, TMEM97, TMOD3, TMPO, TMPRSS4, TMSB10, TNS3, TOP2A, TOR1AIP1, TPD52L1, TPM2, TPR, TPT1, TRAF3,
TRAP1, TRIM28, TRIM56, TRIOBP, TRIR, TSEN2, TSR1, TTC39C, U2SURP, UBALD1, UBB, UBE2K, UBE2Z, UBR5, UCHL1, UGDH, UGGT1, UIMC1, USP33, USP37, UTP20, VAPB, VDAC1, VDAC2, VEZF1,
VEZT, VGLL4, VIM, VPS53, VPS72, WAC, WDR20, WDR62, XIAP, XPO1, XRCC6, YWHAB, ZC3H18, ZC3H3, ZDHHC9, ZFAND6, ZFC3H1, ZMYM5, ZNF609, ZNF704, ZNRF3

Down-regulated or lower (500):
AARS1, ABCC1, ABCC3, ABCC4, ABHD3, ABI2, ADCY8, AFG2A, AGFG1, AK1, AKAP1, AKAP12, AKAP13, AKR1C2, AKT3, ALCAM, ALDH2, ALDH3B1, ALPK2, ANK3, ANKIB1, ANKRD11, ANKRD27, ANTXR1, ANXA11,
AP1G1, AP2S1, AQR, ARF1, ARF4, ARHGAP26, ARHGEF28, ARID4B, ARIH1, ARL15, ATAD2B, ATE1, ATG10, ATL2, ATOSA, ATP2A2, ATP2B4, ATP6V0E1, ATP9A, AUTS2, AVL9, AVPI1, BABAM2, BAZ2B, BCL2L1,
BICC1, BLVRB, BMPR1B, BRAF, BRD4, BSG, C1RL, CA12, CACNA1D, CACNA2D1, CALD1, CAMK1D, CBFA2T2, CBX5, CCAR1, CCDC57, CCM2, CCSER2, CCT4, CCT5, CD46, CD55, CDC27, CDK8, CEMIP2,
CEP350, CERS6, CHST11, CKAP4, CKS2, CLMN, CLU, CNNM2, CNTLN, CNTN1, CNTNAP3B, COX7C, CP, CPNE4, CPSF7, CREBBP, CREM, CRIM1, CSGALNACT1, CSTPP1, CTBP2, CTSD, CTTN, CUL5, CYP24A1,
CYP2S1, CYSTM1, DAPK1, DCP1A, DDX42, DENND4A, DENND5A, DERA, DGKD, DHX30, DHX32, DIS3L2, DNAH14, DNM1L, DOCK4, DOP1B, DTNB, DUSP4, DUSP5, DYNC2I1, EBF1, EEF1D, EFCAB14, EGLN1, EHBP1,
EIF2AK4, EIF3K, EIF4G1, EIPR1, ELL2, ELOF1, EML4, ENTPD5, EPS8, ERC1, ERRFI1, ETF1, ETNK1, ETV6, EVA1C, EYA4, FAM107B, FAM20B, FAT1, FBXL2, FBXL20, FBXW8, FCGBP, FCHSD2, FDPS,
FEZ2, FGFR1, FGG, FGL1, FILIP1, FKBP15, FN1, FNDC3B, FOSL1, FOSL2, FOXP1, FRMD3, FTO, FUS, GABRB3, GARRE1, GCC2, GCNT3, GDI2, GLG1, GLIS3, GNAQ, GNB5, GOLM2, GOLPH3L,
GORASP2, GPATCH2L, GPBP1L1, GPCPD1, GPRC5A, GPRIN3, GRAMD1A, GSE1, GSR, GTF2F1, HAT1, HERC4, HGD, HGSNAT, HIP1, HIPK2, HNRNPD, HNRNPUL1, HSPA4, IDH1, IFNAR2, IGFBP4, IMMP2L, IMMT, INPP4B,
INTS6, IPO7, IREB2, IRS2, IST1, ITFG2, ITGB4, JUP, KATNIP, KCNT2, KDM5B, KEAP1, KHDRBS1, KIAA0319L, KIAA1958, KIF21A, KLF3, KMT5B, KYNU, L2HGDH, LAMB1, LANCL1, LARS1, LDLRAD4, LEO1,
LGALS12, LGR4, LIMD1, LMCD1, LPGAT1, LRMDA, LRRFIP2, LTBP1, LTBR, LY6E, MACF1, MACROD2, MAP3K1, MAPK10, MAPK6, MAPK8, MARCHF6, MARF1, MARK2, MDM2, MED13, MED27, MED29, MEF2A, MIA2,
MIA3, MLPH, MPG, MRTFB, MTCL1, MTDH, MTMR10, MTUS1, MUC5AC, MUC5B, MYO1D, MYO1E, N4BP2L2, NCOA2, NFAT5, NFIA, NINL, NIPBL, NR1D2, NR4A1, NR5A2, NRF1, NRG1, NRP1, NSRP1,
NTN4, NUMA1, NUMB, OFD1, OPHN1, PALLD, PAPPA, PAPSS2, PARD3B, PARM1, PARN, PCCA, PCDH9, PCM1, PDE10A, PDE3A, PDE4D, PDE8A, PDIA4, PHB1, PHF21A, PHGDH, PHLPP1, PIAS1, PIK3CA,
PIR, PKP4, PLAUR, PLEKHA5, PLEKHH2, PM20D1, POLR2A, PON2, PPP1R13B, PPP1R21, PPP2R3C, PPP2R5C, PPP3CC, PPP4R1, PPP6R2, PPP6R3, PPRC1, PRDX1, PRKAR2A, PRKCSH, PRR14L, PRTG, PSD3, PSEN1, PSMB7,
PSMD11, PTGS2, PTPN4, PTPRK, PTPRM, QRICH1, RAB1A, RAB3GAP2, RALGAPA1, RALGAPA2, RAN, RANBP10, RAPH1, RASAL2, RBFOX2, RBFOX3, RBM33, RBM39, RBM6, RDH10, REV1, REV3L, RHEB, RHOBTB1, RHPN2,
RIOK3, RNASE1, RNASE3, RNF111, RNF145, RNF19A, RNF34, RNPEP, ROBO1, RORA, RPL15, RPL18, RPL19, RPL8, RPS13, RPS15, RPS2, RPS6KA3, RTF2, SAMD8, SCAF11, SCAMP1, SEC23IP, SEC24D, SEC31A,
SERINC5, SERPINE1, SF3B1, SFXN5, SH3PXD2A, SHANK2, SHPRH, SIPA1L1, SIRT2, SKIL, SKP1, SLC12A2, SLC20A2, SLC22A23, SLC23A1, SLC25A21, SLC35B4, SLC35F3, SLC38A2, SLC39A11, SLC41A2, SLC6A4, SLC7A11, SLC7A5, SLC7A6,
SLCO3A1, SMAD2, SMAD3, SMARCA2, SMOC1, SMURF2, SOS1, SPATA17, SPATS2, SPPL2A, SPRED1, SQSTM1, SSH1, SSR1, ST6GAL2, STAT3, STK39, STRN3, STXBP5, STYXL1, SYMPK, SYNE1, TACC2, TANC1, TAOK3,
TBC1D8, TBL1XR1, TCF12, TENT2, TESC, TFCP2, TFDP2, TFPI, THSD4, THSD7A, TM4SF20, TM9SF4, TMC5, TMEM135, TMEM245, TMEM41A, TMEM87A, TMUB1, TNFRSF10B, TNRC6B, TOM1L1, TOP2B, TP63, TPCN1, TPM4,
TRA2A, TRIM33, TRIM66, TRIO, TRIP12, TRMT10B, TSG101, TTC28, TTC3, TXNRD1, UBAP1, UBC, UBE2E2, UBE2O, UBE2R2, UBN2, UBR2, UBXN4, UNC5D, URB1, USP32, USP34, USP36, USP53, USP8,
VCAN, VCP, VMP1, WAPL, WASHC4, WDR89, WSB1, WWTR1, XPR1, YAP1, YTHDF3, YWHAQ, YWHAZ, ZBTB20, ZBTB4, ZCCHC7, ZCCHC8, ZHX2, ZMYM2, ZMYND8, ZNF207, ZNF638, ZSWIM5, ZSWIM6, ZSWIM7

Gene set: A549 STREPTOZOTOCIN 100NM 24H
